# tetraethylenepentamine-457

Organism: Homo sapiens
Source: Harmonizome dataset CMAP Signatures of Differentially Expressed Genes for Small Molecules
Set type: small molecule perturbation
Association: gene-small molecule associations by differential expression of gene following small molecule perturbation
Measurement: gene expression by microarray

Increased expression (95):
ABHD3, AP3M2, APAF1, AREG, ASB13, ASB8, BMPR2, CARHSP1, CBX4, CCNP, CD58, CDH3, CDYL, CFAP70, CLU, CMAS, CPE, CREB3L1, CREBL2, CROT, CSRP2, DELE1, DMAC2L, ELAVL2, ELOC,
FASTK, FKBP8, FUBP3, GAK, GATB, GHR, GUSBP3, HACD1, HADH, HLA-C, HMOX2, HPGD, ID2, IKBKB, INPP5K, INTS15, KLF5, LAMTOR5, MAPKBP1, MINDY3, MINPP1, MYL3, NACA4P, NBL1, NIPAL2,
NMB, NNT, NOL3, OGA, PAK1IP1, PAK4, PIK3C2B, PKD1, PLAAT3, PRRC2B, PRRG4, RAB3GAP1, RAPGEF5, RBM25, RING1, RPL13, RSL1D1, SEC23B, SEMA4C, SERBP1, SLC27A5, SLC8B1, SMCHD1, SPPL2B, SRC,
SRP72, STX2, SURF2, SYNGR1, TAF9B, TMC6, TMEM161A, TMEM38B, TMEM8B, TNS4, TREX1, TSKU, U2SURP, UPF1, VAC14, VPS39, VRK3, WDR13, ZFX, ZNRD2

Decreased expression (99):
- ACTN4 (actinin alpha 4)
- ADRA2B (adrenoceptor alpha 2B)
- AIPL1 (AIP like 1 HSP90 co-chaperone)
- APCS (amyloid P component, serum)
- APOC4 (apolipoprotein C4)
- ARHGEF38 (Rho guanine nucleotide exchange factor 38)
- BBOF1 (basal body orientation factor 1)
- BDNF (brain derived neurotrophic factor)
- BEGAIN (brain enriched guanylate kinase associated)
- BSPRY (B-box and SPRY domain containing)
- CAPG (capping actin protein, gelsolin like)
- CD83 (CD83 molecule)
- CHRNA6 (cholinergic receptor nicotinic alpha 6 subunit)
- CLEC1A (C-type lectin domain family 1 member A)
- CNDP2 (carnosine dipeptidase 2)
- CTRB2 (chymotrypsinogen B2)
- DAAM1 (dishevelled associated activator of morphogenesis 1)
- DNMT3B (DNA methyltransferase 3 beta)
- ELAVL4 (ELAV like RNA binding protein 4)
- EPB41L5 (erythrocyte membrane protein band 4.1 like 5)
- ERCC4 (ERCC excision repair 4, endonuclease catalytic subunit)
- ERN2 (endoplasmic reticulum to nucleus signaling 2)
- FAAP100 (FA core complex associated protein 100)
- FAM153A (family with sequence similarity 153 member A)
- FBXL2 (F-box and leucine rich repeat protein 2)
- FGL1 (fibrinogen like 1)
- FIG4 (FIG4 phosphoinositide 5-phosphatase)
- FIP1L1 (factor interacting with PAPOLA and CPSF1)
- FKBP10 (FKBP prolyl isomerase 10)
- FLT3 (fms related receptor tyrosine kinase 3)
- FMO4 (flavin containing dimethylaniline monoxygenase 4)
- FRS3 (fibroblast growth factor receptor substrate 3)
- GABRG3 (gamma-aminobutyric acid type A receptor subunit gamma3)
- GABRR2 (gamma-aminobutyric acid type A receptor subunit rho2)
- GAL3ST4 (galactose-3-O-sulfotransferase 4)
- GALR3 (galanin receptor 3)
- GK2 (glycerol kinase 2)
- GLRA2 (glycine receptor alpha 2)
- GPATCH3 (G-patch domain containing 3)
- GPRIN2 (G protein regulated inducer of neurite outgrowth 2)
- GPS1 (G protein pathway suppressor 1)
- GRWD1 (glutamate rich WD repeat containing 1)
- GUCA2A (guanylate cyclase activator 2A)
- IFT20 (intraflagellar transport 20)
- IGFBP2 (insulin like growth factor binding protein 2)
- IL22RA1 (interleukin 22 receptor subunit alpha 1)
- INO80D (INO80 complex subunit D)
- JAM3 (junctional adhesion molecule 3)
- KIAA0753 (KIAA0753)
- KIR2DL3 (killer cell immunoglobulin like receptor, two Ig domains and long cytoplasmic tail 3)
- KLK6 (kallikrein related peptidase 6)
- KRT37 (keratin 37)
- LGALS13 (galectin 13)
- LMTK1 (lemur tail kinase 1)
- LRRC15 (leucine rich repeat containing 15)
- LY86 (lymphocyte antigen 86)
- MB (myoglobin)
- MOCS3 (molybdenum cofactor synthesis 3)
- MOGAT2 (monoacylglycerol O-acyltransferase 2)
- NEUROD2 (neuronal differentiation 2)
- NFKBIL1 (NFKB inhibitor like 1)
- OR2C1 (olfactory receptor family 2 subfamily C member 1)
- P2RY6 (pyrimidinergic receptor P2Y6)
- PCOTH (prostate and testis expressed opposite C1QTNF9B and MIPEP)
- PCSK7 (proprotein convertase subtilisin/kexin type 7)
- PEX13 (peroxisomal biogenesis factor 13)
- PF4 (platelet factor 4)
- PGS1 (phosphatidylglycerophosphate synthase 1)
- PIP (prolactin induced protein)
- PLCD1 (phospholipase C delta 1)
- PROZ (protein Z, vitamin K dependent plasma glycoprotein)
- PRSS23 (serine protease 23)
- PRSS8 (serine protease 8)
- PSG4 (pregnancy specific beta-1-glycoprotein 4)
- QSER1 (glutamine and serine rich 1)
- R3HDM2 (R3H domain containing 2)
- RAD9A (RAD9 checkpoint clamp component A)
- RNF185 (ring finger protein 185)
- SECTM1 (secreted and transmembrane 1)
- SELENOW (selenoprotein W)
- SERTAD3 (SERTA domain containing 3)
- SLC10A1 (solute carrier family 10 member 1)
- SLC30A1 (solute carrier family 30 member 1)
- SLC50A1 (solute carrier family 50 member 1)
- SLC6A4 (solute carrier family 6 member 4)
- SSUH2 (ssu-2 homolog)
- ST3GAL5 (ST3 beta-galactoside alpha-2,3-sialyltransferase 5)
- SUSD4 (sushi domain containing 4)
- THG1L (tRNA-histidine guanylyltransferase 1 like)
- TMPRSS6 (transmembrane serine protease 6)
- TRAF6 (TNF receptor associated factor 6)
- TRIM66 (tripartite motif containing 66)
- UPK2 (uroplakin 2)
- VIPR1 (vasoactive intestinal peptide receptor 1)
- YPEL1 (yippee like 1)
- ZBTB25 (zinc finger and BTB domain containing 25)
- ZC3H3 (zinc finger CCCH-type containing 3)
- ZNF175 (zinc finger protein 175)
- ZNF280A (zinc finger protein 280A)
